BF-54-GX35_10uM
Homo sapiens, Harmonizome dataset NIBR DRUG-seq U2OS MoA Box Gene Expression Profiles

Dose=10uM (Novartis)

Set type: drug perturbation
Association: gene-drug perturbation associations by differential expression of gene following drug perturbation
Measurement: gene expression by RNA-seq

Increased expression (73):
MT2A DHRS2 TIMP1 DCXR MT1E RPL28 SCD CLPTM1L IL18 SERPINE1 CCDC85B GPX4 EEF1D SDC4 HRNR SLC25A21 SKP1 DDIT4 PCK2 RNASEH2C TUBB4B RPL12 MT1X RPS8 MYL6
LAGE3 TPT1 PMEPA1 CD70 FTH1 RPL4 EIF1 POLR2L NDUFB2 FADS2 RPS18 EEF1A1 MAFF FTL TNFRSF12A MT1H JUND RPL36 MCL1 UXT CSF3 CCN2 MRPL13 VIM APLP2
PGP ATF4 PDLIM4 HSP90AA1 CALM1 RPL5 CHAC1 VGF TXNDC17 COTL1 S100A10 NBEAL1 EIF4EBP1 FHL2 LPCAT3 RPL23 HBEGF PPP2R5E ACSL3 RPSA ANAPC16 CEBPG SQSTM1

Decreased expression (163):
PDLIM1, EDN2, CRYAB, CXCL14, TSPO, TRIP6, KCNN4, LSM7, SERPINH1, S100A2, AP1M2, KRT75, ID3, DTYMK, MAB21L4, HAPLN1, POMZP3, UNC13D, TRPM2, KLK6, PPP1R13L, CALR, SMIM29, TAGLN, CUEDC2,
APOBEC3B, UQCR10, HDGF, FZD2, GKN1, C19orf33, CCL26, FBXO2, COMTD1, TGFBI, TMEM109, TGM1, GP6, MYL2, CAV1, MINDY4, CGB8, SDC1, UBE2C, C6orf15, SYTL3, TNNT2, KRT15, MFAP2, PLK2,
ANXA11, RPN1, CNN2, CCDC80, NF2, PDXK, CALB2, ARSI, MOB3B, HOMER3, KRT17, BIRC5, CAPNS1, PLPP2, PCOLCE, OLFML3, SSC4D, NECTIN4, HSPB2, IFITM3, COL16A1, MAGED1, TNNT1, UROD, PTPRA,
VPS28, GPC1, SUGCT, KRT7, EEF1A2, COMMD4, CHD3, TGFB1I1, MVP, SPTB, CUTA, FAAP20, SYTL1, HDGFL2, ACOT2, MMP24, FXYD6-FXYD2, ALPL, MYBL2, MAGED4B, EIF6, BMP4, KRT14, TLE5, NHP2,
MBOAT7, TIMCC, C5orf46, MSLN, SDF2L1, CDCA3, MZT2A, DIPK1B, FIBCD1, MRPL30, TSPAN4, NPLOC4, TPM1, BABAM2, SCARA3, MCM5, CRYBG2, MED24, CREB3L1, CGB3, EMP3, PITX1, AGTRAP, HIRIP3, MCM7,
PSMB6, AP2S1, TXNRD2, CCDC102A, ANKRD2, NT5C, TNFRSF14, AOX1, LETM2, MYL6B, MORN4, CNPY3, PDGFC, STEAP3, PDK2, STRA6, TMEM9, AMPD2, IFITM2, EIF5AL1, COL1A1, IGFBP6, MRPL23, RANGAP1, DCTN2,
THY1, NANOS3, TUBA1B, BCAR1, PANX2, TNS3, CPEB1, IGFBP5, HOXC11, ID1, LMF2, SHISA5, TIMM13
